Gene set: CPC014 ASC 24H-hy-10459-10.0
Species: Homo sapiens
Database: Enrichr library LINCS L1000 Chem Pert
Set type: genes differentially expressed after treatment with a drug or compound
Resource: https://clue.io/

Up-regulated or higher (100):
- TCF12 (transcription factor 12)
- RETSAT (retinol saturase)
- SLC17A7 (solute carrier family 17 member 7)
- ADCK2 (aarF domain containing kinase 2)
- MAPRE3 (microtubule associated protein RP/EB family member 3)
- COCH (cochlin)
- AGER (advanced glycosylation end-product specific receptor)
- HNRNPH2 (heterogeneous nuclear ribonucleoprotein H2)
- IDH3G (isocitrate dehydrogenase (NAD(+)) 3 non-catalytic subunit gamma)
- DYRK2 (dual specificity tyrosine phosphorylation regulated kinase 2)
- OR7C1 (olfactory receptor family 7 subfamily C member 1)
- ARHGAP19 (Rho GTPase activating protein 19)
- NPAS2 (neuronal PAS domain protein 2)
- HBB (hemoglobin subunit beta)
- ALPL (alkaline phosphatase, biomineralization associated)
- UTP14A (UTP14A small subunit processome component)
- NCR3 (natural cytotoxicity triggering receptor 3)
- COPS8 (COP9 signalosome subunit 8)
- NPAS1 (neuronal PAS domain protein 1)
- MTMR7 (myotubularin related protein 7)
- NBR1 (NBR1 autophagy cargo receptor)
- NOX5 (NADPH oxidase 5)
- CBLB (Cbl proto-oncogene B)
- KLK13 (kallikrein related peptidase 13)
- NSUN6 (NOP2/Sun RNA methyltransferase 6)
- LMX1B (LIM homeobox transcription factor 1 beta)
- ADCY9 (adenylate cyclase 9)
- ARHGAP33 (Rho GTPase activating protein 33)
- UBR5 (ubiquitin protein ligase E3 component n-recognin 5)
- KLHL20 (kelch like family member 20)
- TMEM156 (transmembrane protein 156)
- CROCCP3 (CROCC pseudogene 3)
- NRP1 (neuropilin 1)
- TM4SF1 (transmembrane 4 L six family member 1)
- RFNG (RFNG O-fucosylpeptide 3-beta-N-acetylglucosaminyltransferase)
- HUNK (hormonally up-regulated Neu-associated kinase)
- COPS7B (COP9 signalosome subunit 7B)
- CACNA1I (calcium voltage-gated channel subunit alpha1 I)
- ADRA1A (adrenoceptor alpha 1A)
- MSX1 (msh homeobox 1)
- GLO1 (glyoxalase I)
- OLFML2B (olfactomedin like 2B)
- PPID (peptidylprolyl isomerase D)
- ITCH (itchy E3 ubiquitin protein ligase)
- WFDC8 (WAP four-disulfide core domain 8)
- AKAP13 (A-kinase anchoring protein 13)
- DPT (dermatopontin)
- DICER1 (dicer 1, ribonuclease III)
- CHD8 (chromodomain helicase DNA binding protein 8)
- CAPN10 (calpain 10)
- ZFAND5 (zinc finger AN1-type containing 5)
- GYG2 (glycogenin 2)
- HNRNPA3 (heterogeneous nuclear ribonucleoprotein A3)
- NTRK2 (neurotrophic receptor tyrosine kinase 2)
- RAB3GAP2 (RAB3 GTPase activating non-catalytic protein subunit 2)
- PPFIBP2 (PPFIB scaffold protein 2)
- SLC66A2 (solute carrier family 66 member 2)
- ARHGEF6 (Rac/Cdc42 guanine nucleotide exchange factor 6)
- SIRT3 (sirtuin 3)
- CLCNKB (chloride voltage-gated channel Kb)
- JUN (Jun proto-oncogene, AP-1 transcription factor subunit)
- ZKSCAN4 (zinc finger with KRAB and SCAN domains 4)
- HSPG2 (heparan sulfate proteoglycan 2)
- APOOL (apolipoprotein O like)
- ATP8A2 (ATPase phospholipid transporting 8A2)
- PRAME (PRAME nuclear receptor transcriptional regulator)
- LDB3 (LIM domain binding 3)
- IQCH (IQ motif containing H)
- PPAN (peter pan homolog)
- MPP3 (MAGUK p55 scaffold protein 3)
- ARHGAP22 (Rho GTPase activating protein 22)
- HUS1 (HUS1 checkpoint clamp component)
- DPM2 (dolichyl-phosphate mannosyltransferase subunit 2, regulatory)
- EPS15 (epidermal growth factor receptor pathway substrate 15)
- ATP5MJ (ATP synthase membrane subunit j)
- CFAP298 (cilia and flagella associated protein 298)
- WDR59 (WD repeat domain 59)
- PPIB (peptidylprolyl isomerase B)
- ZNF132 (zinc finger protein 132)
- CCND2 (cyclin D2)
- ANAPC5 (anaphase promoting complex subunit 5)
- GATD3 (glutamine amidotransferase class 1 domain containing 3)
- CST6 (cystatin E/M)
- ADARB1 (adenosine deaminase RNA specific B1)
- CALU (calumenin)
- NOX4 (NADPH oxidase 4)
- PKLR (pyruvate kinase L/R)
- MFNG (MFNG O-fucosylpeptide 3-beta-N-acetylglucosaminyltransferase)
- FAM234B (family with sequence similarity 234 member B)
- MRPL24 (mitochondrial ribosomal protein L24)
- MEIS3P1 (Meis homeobox 3 pseudogene 1)
- YRDC (yrdC N6-threonylcarbamoyltransferase domain containing)
- BBIP1 (BBSome interacting protein 1)
- TCP10L3 (t-complex 10 like 3 (pseudogene))
- ITGA2B (integrin subunit alpha 2b)
- TMEM106C (transmembrane protein 106C)
- KCNA10 (potassium voltage-gated channel subfamily A member 10)
- PSD4 (pleckstrin and Sec7 domain containing 4)
- ERBIN (erbb2 interacting protein)
- PTMA (prothymosin alpha)

Down-regulated or lower (127):
ABCD2 ABCG1 ACO1 ADH5 AIF1 ALMS1 AMPD3 AMT AMZ2 APBB2 APOBEC3G APOC4 ARHGAP28 ARID4B ASAP3 ASGR2 ASMTL-AS1 ASPH ATP8B4 ATXN7L1 AUP1 AURKA BAD BCAT2 BCR
BFAR BNIP3L BRCA2 BRD4 BSPRY C2CD2 CA12 CA4 CALML5 CASP3 CASP6 CCHCR1 CCR3 CD4 CD69 CD81 CEACAM8 CENPC CEP83 CHIC2 CHMP6 CLASP1 CLASP2 CLCN7 CNOT4
CT62 CTNND1 CUL4B CYBB CYLD CYP4A11 DCC DDR1 DDX19A DNAH3 DNAJC1 EDNRB EIF5B EML3 ENGASE EPRS1 EXOSC2 FAM149A FBXL6 FBXO11 FKBP4 FOXA2 FOXG1 FRMD8 FUBP1
FZD1 GDPD5 GFER GLUD2 GPR65 GPX1 GRB10 HAND2 HDAC6 HFE HMBS HOOK1 HPRT1 HSD17B11 HTR3B ICAM3 IFNA2 ITFG2 JADE2 KLHL21 LRP10 LYRM1 MAMLD1 MAPKAPK2 MNAT1
MUC1 NTRK2 NUS1P3 PARP1 PLS1 POU5F1P4 PSMD2 RAB11B RECK RFC5 RFX5 RNMT SCARB1 SCP2 SDHB SGCB SH3BP5 SLC25A14 SMNDC1 STAT3 SYNGR3 TBP TIMP2 TMCO1 USP14
ZNF586 ZNF821
